# CPC012 HCC515 6H-BRD-K08307026-10.0

Organism: Homo sapiens
Source: Enrichr library LINCS L1000 Chem Pert
Set type: genes differentially expressed after treatment with a drug or compound
Resource: https://clue.io/

Up-regulated or higher (99):
- GPR22 (G protein-coupled receptor 22)
- ASMT (acetylserotonin O-methyltransferase)
- GTF2H3 (general transcription factor IIH subunit 3)
- EXOSC9 (exosome component 9)
- NKAPD1 (NKAP domain containing 1)
- PAX4 (paired box 4)
- FCGR3B (Fc gamma receptor IIIb)
- ATXN10 (ataxin 10)
- ARHGAP22 (Rho GTPase activating protein 22)
- FAM135A (family with sequence similarity 135 member A)
- KLHL21 (kelch like family member 21)
- ATP5F1D (ATP synthase F1 subunit delta)
- AP3D1 (adaptor related protein complex 3 subunit delta 1)
- HEMK1 (HemK methyltransferase 1, mitochondrial release factors N(5)-glutamine)
- DBH (dopamine beta-hydroxylase)
- HLF (HLF transcription factor, PAR bZIP family member)
- HTR5A (5-hydroxytryptamine receptor 5A)
- GRK6 (G protein-coupled receptor kinase 6)
- SUB1 (SUB1 regulator of transcription)
- RHOV (ras homolog family member V)
- AASS (aminoadipate-semialdehyde synthase)
- ADCY2 (adenylate cyclase 2)
- AKAP13 (A-kinase anchoring protein 13)
- ABCC6 (ATP binding cassette subfamily C member 6)
- CCDC59 (coiled-coil domain containing 59)
- ARHGAP19 (Rho GTPase activating protein 19)
- PLCE1 (phospholipase C epsilon 1)
- COLGALT2 (collagen beta(1-O)galactosyltransferase 2)
- CD300A (CD300a molecule)
- ICA1 (islet cell autoantigen 1)
- TLCD3A (TLC domain containing 3A)
- MAP2K2 (mitogen-activated protein kinase kinase 2)
- ITGA4 (integrin subunit alpha 4)
- FAIM (Fas apoptotic inhibitory molecule)
- BTBD7 (BTB domain containing 7)
- HOMER2 (homer scaffold protein 2)
- SORBS3 (sorbin and SH3 domain containing 3)
- HDGFL3 (HDGF like 3)
- BRAP (BRCA1 associated protein)
- RBCK1 (RANBP2-type and C3HC4-type zinc finger containing 1)
- IKBKE (inhibitor of nuclear factor kappa B kinase subunit epsilon)
- CPD (carboxypeptidase D)
- CCDC144A (coiled-coil domain containing 144A)
- DMWD (DM1 locus, WD repeat containing)
- FOXG1 (forkhead box G1)
- APBA1 (amyloid beta precursor protein binding family A member 1)
- CD53 (CD53 molecule)
- EZH2 (enhancer of zeste 2 polycomb repressive complex 2 subunit)
- FBXL12 (F-box and leucine rich repeat protein 12)
- RFX5 (regulatory factor X5)
- KCNJ12 (potassium inwardly rectifying channel subfamily J member 12)
- BIRC2 (baculoviral IAP repeat containing 2)
- HGD (homogentisate 1,2-dioxygenase)
- NOSIP (nitric oxide synthase interacting protein)
- ACVR1 (activin A receptor type 1)
- AKT1 (AKT serine/threonine kinase 1)
- TRIM13 (tripartite motif containing 13)
- CD3E (CD3 epsilon subunit of T-cell receptor complex)
- EIF3M (eukaryotic translation initiation factor 3 subunit M)
- CETN1 (centrin 1)
- C11orf71 (chromosome 11 open reading frame 71)
- ABCA4 (ATP binding cassette subfamily A member 4)
- DHRS7 (dehydrogenase/reductase 7)
- APEH (acylaminoacyl-peptide hydrolase)
- KIR2DS5 (killer cell immunoglobulin like receptor, two Ig domains and short cytoplasmic tail 5)
- GTPBP1 (GTP binding protein 1)
- DCAF11 (DDB1 and CUL4 associated factor 11)
- MPC2 (mitochondrial pyruvate carrier 2)
- ERAL1 (Era like 12S mitochondrial rRNA chaperone 1)
- CD44 (CD44 molecule (IN blood group))
- STIMATE (STIM activating enhancer)
- GHR (growth hormone receptor)
- JPT2 (Jupiter microtubule associated homolog 2)
- RNASET2 (ribonuclease T2)
- PRR16 (proline rich 16)
- PRCP (prolylcarboxypeptidase)
- ATP11A (ATPase phospholipid transporting 11A)
- ERG (ETS transcription factor ERG)
- APC2 (APC regulator of Wnt signaling pathway 2)
- BTBD2 (BTB domain containing 2)
- CDKN2D (cyclin dependent kinase inhibitor 2D)
- HLA-DRA (major histocompatibility complex, class II, DR alpha)
- GADD45B (growth arrest and DNA damage inducible beta)
- ADH5 (alcohol dehydrogenase 5 (class III), chi polypeptide)
- TCP11L1 (t-complex 11 like 1)
- C19orf53 (chromosome 19 open reading frame 53)
- COPZ2 (coat protein complex I subunit zeta 2)
- EPS8L2 (EPS8 signaling adaptor L2)
- ACO2 (aconitase 2)
- GPC1 (glypican 1)
- CD55 (CD55 molecule (Cromer blood group))
- PLS1 (plastin 1)
- GRN (granulin precursor)
- FLJ42627 (uncharacterized LOC645644)
- KCNJ3 (potassium inwardly rectifying channel subfamily J member 3)
- TANK (TRAF family member associated NFKB activator)
- ARHGEF3 (Rho guanine nucleotide exchange factor 3)
- CEP76 (centrosomal protein 76)
- DPY19L4 (dpy-19 like 4)

Down-regulated or lower (40):
ADCK2, AMZ2, ARHGAP25, ASPN, ATP5F1E, ATP9A, BNC2, CALM1, CCNC, CD164, CDK1, CHIC2, CMAS, CNIH1, COPS7B, COPS8, COX7A2, COX7B, DAXX, EID1, ESRRA, F7, FOXD2, IARS2, ITIH4,
MELK, NCK2, NFIB, NPM1, NR3C1, PGRMC1, PHC1, PIK3CA, RASA1, SLC25A16, SOX11, WNT7A, WSB2, ZNF821, ZNF862
